Lipoic acid_SW48
Homo sapiens, Harmonizome dataset Tahoe Therapeutics Tahoe 100M Perturbation Atlas

Lipoic acid perturbation in SW48 cell line (Tahoe Therapeutics)

Set type: drug perturbation
Association: gene-drug perturbation associations by differential expression of gene following drug perturbation
Measurement: gene expression by RNA-seq

Increased expression (100):
HMGA2, RAD51B, LAMA4, RCOR1, FHIT, SYNE2, IMMP2L, EGFR, VCL, ATXN1, ANXA2, CCSER1, EHBP1, LAMB3, EXT1, SLCO1B3-SLCO1B7, CDK13, VMP1, GPC5, EMP1, ZSWIM6, VTI1A, SLC12A2, HERC4, AKAP13,
MGAT5, SLC2A1, PPP3CA, ATP2B1, NUP50, NR4A1, HDAC4, FOS, SLCO1B3, ABR, FHL2, HOMER1, TTC3, CMIP, ITGA6, NAALADL2, PRELID2, LPP, SLC30A10, EXOC4, PARD3B, SGMS2, AGAP1, ASPH, CD9,
CLIP2, PHF14, BICD1, PDE4D, USP9X, GPHN, NF1, JARID2, RABGAP1L, DCBLD2, SAMD4A, CREB5, EIF4G3, CDHR3, SUPT3H, WWOX, LGALS12, TBC1D5, FNIP1, GLCCI1, DOCK5, ZBTB20, RRM2, OSBPL10, SPATA13,
PRKN, DST, EFNB2, GRB10, CUX1, KDM4C, ARID1B, EGR1, UGGT2, GOLGB1, HIVEP2, UGDH, BBS9, GBE1, SEPTIN9, SETX, TENM3, SMAD3, NHSL1, LEMD1, FRAS1, MPRIP, DENND1A, TBC1D22A, IARS1

Decreased expression (100):
- PTMA (prothymosin alpha)
- GAPDH (glyceraldehyde-3-phosphate dehydrogenase)
- AREG (amphiregulin)
- ERO1A (endoplasmic reticulum oxidoreductase 1 alpha)
- RPS6 (ribosomal protein S6)
- LMO7 (LIM domain 7)
- ANXA1 (annexin A1)
- GPRC5A (G protein-coupled receptor class C group 5 member A)
- TMSB10 (thymosin beta 10)
- TPT1 (tumor protein, translationally-controlled 1)
- SERPINB1 (serpin family B member 1)
- HSP90AB1 (heat shock protein 90 alpha family class B member 1)
- PPP2R2A (protein phosphatase 2 regulatory subunit Balpha)
- RPS2 (ribosomal protein S2)
- RPL35A (ribosomal protein L35a)
- RPS8 (ribosomal protein S8)
- RPL26 (ribosomal protein L26)
- PABPC1 (poly(A) binding protein cytoplasmic 1)
- PDE4B (phosphodiesterase 4B)
- ACTG1 (actin gamma 1)
- LOC112694756 (uncharaterized LOC112694756)
- RPS24 (ribosomal protein S24)
- RPL11 (ribosomal protein L11)
- TAF1D (TATA-box binding protein associated factor, RNA polymerase I subunit D)
- RPLP1 (ribosomal protein lateral stalk subunit P1)
- RPS12 (ribosomal protein S12)
- RPLP2 (ribosomal protein lateral stalk subunit P2)
- RPL12 (ribosomal protein L12)
- GOLGA4 (golgin A4)
- RPS19 (ribosomal protein S19)
- EREG (epiregulin)
- TXNRD1 (thioredoxin reductase 1)
- RPL37A (ribosomal protein L37a)
- RPLP0 (ribosomal protein lateral stalk subunit P0)
- IER3 (immediate early response 3)
- S100A6 (S100 calcium binding protein A6)
- OXR1 (oxidation resistance 1)
- RPL34 (ribosomal protein L34)
- TOP1 (DNA topoisomerase I)
- PKM (pyruvate kinase M1/2)
- RBM25 (RNA binding motif protein 25)
- RPL9 (ribosomal protein L9)
- RPL19 (ribosomal protein L19)
- EIF1 (eukaryotic translation initiation factor 1)
- P4HA1 (prolyl 4-hydroxylase subunit alpha 1)
- RPL32 (ribosomal protein L32)
- RPS29 (ribosomal protein S29)
- PNISR (PNN interacting serine and arginine rich protein)
- BBX (BBX high mobility group box domain containing)
- RPS27A (ribosomal protein S27a)
- RPL36 (ribosomal protein L36)
- RPS23 (ribosomal protein S23)
- RPS13 (ribosomal protein S13)
- ARL6IP1 (ARL6 interacting reticulophagy regulator 1)
- S100A10 (S100 calcium binding protein A10)
- UBE2D3 (ubiquitin conjugating enzyme E2 D3)
- PTBP2 (polypyrimidine tract binding protein 2)
- MAP4K5 (mitogen-activated protein kinase kinase kinase kinase 5)
- ITPRID2 (ITPR interacting domain containing 2)
- NPEPPS (aminopeptidase puromycin sensitive)
- RACK1 (receptor for activated C kinase 1)
- RNF145 (ring finger protein 145)
- WAC (WW domain containing adaptor with coiled-coil)
- RPS21 (ribosomal protein S21)
- RPL7 (ribosomal protein L7)
- RPS25 (ribosomal protein S25)
- TSC22D2 (TSC22 domain family member 2)
- PLAUR (plasminogen activator, urokinase receptor)
- RPS3 (ribosomal protein S3)
- RPL5 (ribosomal protein L5)
- RPL8 (ribosomal protein L8)
- NEMF (nuclear export mediator factor)
- RPS17 (ribosomal protein S17)
- RPL23 (ribosomal protein L23)
- NAMPT (nicotinamide phosphoribosyltransferase)
- RAB6A (RAB6A, member RAS oncogene family)
- MT2A (metallothionein 2A)
- PPP2R5E (protein phosphatase 2 regulatory subunit B'epsilon)
- PAN3 (poly(A) specific ribonuclease subunit PAN3)
- TNPO1 (transportin 1)
- ZMYM2 (zinc finger MYM-type containing 2)
- RPL7A (ribosomal protein L7a)
- HDAC2 (histone deacetylase 2)
- HNRNPA1 (heterogeneous nuclear ribonucleoprotein A1)
- RPL15 (ribosomal protein L15)
- EIF4A2 (eukaryotic translation initiation factor 4A2)
- RPL3 (ribosomal protein L3)
- SEPTIN7 (septin 7)
- KMT2C (lysine methyltransferase 2C)
- RLF (RLF zinc finger)
- RUNX2 (RUNX family transcription factor 2)
- KDM6A (lysine demethylase 6A)
- HSPA8 (heat shock protein family A (Hsp70) member 8)
- GPBP1 (GC-rich promoter binding protein 1)
- CD36 (CD36 molecule (CD36 blood group))
- USP3 (ubiquitin specific peptidase 3)
- CSDE1 (cold shock domain containing E1)
- ZFAND3 (zinc finger AN1-type containing 3)
- RPL35 (ribosomal protein L35)
- TOP2B (DNA topoisomerase II beta)
